Gene set: Iodixanol
Species: Homo sapiens
Database: Enrichr library LINCS L1000 Chem Pert Consensus Sigs
Set type: genes differentially expressed after treatment with a drug or compound
Resource: https://maayanlab.cloud/sigcom-lincs/#/Download

Up-regulated or higher (245):
ABCA1, ABCC4, ABHD6, ACAT2, ADAMTS1, ADI1, AIF1, ALDH8A1, ALG8, AMPD3, AQP9, AR, ARF3, ARHGEF6, ARMCX2, ATG3, ATOX1, AZU1, B4GALT5, BASP1, BCHE, BID, BIN1, BMP2, BTBD2,
CA12, CA2, CADPS2, CALML3, CAPZA1, CARD8, CCL2, CCNG1, CD300A, CD36, CD52, CD53, CD59, CD81, CD84, CDC25B, CDC42, CDC42SE1, CDSN, CFB, CGA, CHAC1, CKS2, CLNS1A, CLU,
CNN3, COL4A5, COL4A6, CORO1A, CRELD2, CSF3R, CST7, CTSC, CTSF, CTSG, CX3CR1, CXCL12, CXCL14, CYB561, CYTL1, DEAF1, DIPK1A, DNAJA3, DNMT3B, DPYD, DRAM1, DSE, DUSP3, E2F2, EFCAB14,
EFEMP1, EFHD1, EIF1AY, EIF2S3, EML3, ERBB2, ERGIC2, ERGIC3, EXOSC4, FAM110B, FBN2, FHL1, FLRT3, FN1, FST, FSTL1, G3BP1, GALNT14, GGH, GINS1, GLA, GNG11, GPX1, GRINA, GRK2,
GSAP, GSDME, GSTM3, GSTP1, GSTT1, GULP1, GYPC, HAL, HCK, HMG20B, HNMT, HPGD, IFITM1, IGSF3, IL1A, IL32, IL7R, INTS6, ITM2A, KDM5D, KLHDC2, KMO, KRT14, KYAT3, LAMC1,
LAPTM5, LDHB, LRIG1, LRRC17, LST1, LTBP3, LTF, LY96, MAGT1, MAN2A1, MCM6, ME2, METTL17, MKNK1, MME, MPO, MRC2, MRPL23, MRPS16, MT1HL1, MTCL1, NIT2, NMI, NPEPL1, NPRL2,
NRIP1, OVGP1, OXTR, PADI2, PAK1, PCNA, PDGFC, PDGFRL, PEG10, PFN2, PIP, PKD2, PLTP, PNMA2, POLE3, POLR2I, PON2, POPDC3, PPA1, PPDPF, PPP1R1A, PPP2R3A, PRDX2, PSMB4, PSMB8,
PTN, PXDN, QPRT, RASSF2, RCN1, RFTN1, RGL1, RGS19, RGS4, RHOBTB1, RNF167, RUNX1, S100A11, S100A7, S100A8, S100A9, SASH3, SDC4, SEMA3C, SFRP1, SH3BGRL, SIRPA, SLC25A13, SLC2A4RG, SLC7A8,
SMAD1, SMCO4, SNCA, SNX7, SORBS3, SPATA20, SPINK2, SRPRB, STAB1, STOM, TAF10, TAGLN2, TCEA2, TCL1B, TFPI2, TIMM13, TMEM223, TMEM259, TNFRSF10B, TNFRSF11B, TOR1A, TPST1, TRIM22, TRIP6, TSPAN4,
TSPOAP1, TUBA1A, TXNDC9, TYRP1, UCHL1, UQCR11, UROD, VCAM1, VIM, VPS72, WFDC2, YIF1A, YME1L1, ZFP36L2, ZNF43, ZNF512B, ZNF586, ZNF85, ZNF91, ZYX

Down-regulated or lower (239):
MMP12, SPINT2, DUOX2, COL14A1, MATN2, LBH, TIMP3, SERINC5, GRIA2, SERTAD2, NDC80, FAM171A1, BHLHE41, ID1, KIF5C, COL1A1, MORC4, CCN2, GCNT3, INPP5F, HMGCS2, ALDH5A1, KRT20, HEPH, PSD3,
ABHD2, RGCC, CSGALNACT1, KLK10, GPA33, NELL2, TBC1D31, FZD5, CDC42EP3, TFF3, DERL1, EMP1, MPPED2, AGR2, GALNT12, DHRS2, PHLDA1, TCAF1, CHI3L1, CD40, DST, GPX2, BGN, ACOT7, BCAS1,
TM4SF1, ESRP1, TSPAN7, KRT19, FCGBP, MALL, NEDD9, GSDMB, CANT1, UST, EPS8, SORBS2, CD55, SASH1, IGFBP5, LMO3, DOCK9, CLDN4, BANK1, COL6A3, IFI44L, PLPP3, MAB21L2, KRT13, TSPAN13,
PLA2G2A, ASS1, CLCA4, MAP7, COL10A1, TACC2, ARHGAP5, TBPL1, TPSAB1, CEACAM1, FA2H, SYBU, XK, PEG3, FGFR3, TGFBI, EGR2, THSD7A, ADGRF5, MARCKSL1, CEACAM5, ENOPH1, TRAPPC6A, MAOA, CNTNAP2,
AHR, RPS6KA2, RNF19B, HOXC6, AOPEP, MRPL19, TPPP3, SMC1A, COL4A3, CEP55, USP18, NEFH, ARG2, ANPEP, PLIN2, LAMP1, MAP3K5, KCNK3, REG1B, SLC12A2, GDF15, CXADR, TCIM, CASP10, CPE,
XYLT1, PCP4, ODC1, PTGS2, FABP5, SERPINB5, MSLN, ITM2C, RAPGEF5, RBM34, CEACAM6, QPCT, LMNA, EPCAM, GABRE, MAGEB2, FZD6, DLK1, SPINK4, KRT15, PAN2, INHBB, DLC1, MSMB, TGFA,
PLEK2, NDRG1, CXCL11, PIR, CHST15, DNAJC6, ACKR3, SP2, EPHB2, CCN1, RHOBTB3, ASAP2, SERPINA1, NR4A2, OLFM4, NUPR1, NR3C2, TBX3, NFATC3, ABAT, POU4F1, AQP3, LRP4, VEGFA, NEO1,
ACLY, SIDT2, ZDHHC11, TMPRSS2, NCAM1, RAB11A, PROM1, ZNF165, EMP2, TMSB15A, MX1, CYP1B1, S100P, LEF1, RAB25, APLP2, RNF128, CD9, KIF20A, STMN2, HSP90B1, NOTCH1, DACH1, CEMIP, MGP,
AEBP1, NR2F1, EPHA2, CDKN2C, PTPRN2, RTN1, SOWAHC, PDE4B, ATP8A1, SCN3A, GALNT3, ATP10A, CALCRL, KCTD5, ADIRF, AGTPBP1, BRINP3, MYCL, HOOK2, ISL1, CDH17, LGR5, SYT1, NPTX2, PIEZO1,
SRD5A1, FGFR2, UGT8, MUC4, SLC27A2, ALDOB, TF, HSPG2, AKAP12, PTP4A1, IFI44, PDZD8, ST3GAL5, ENO2
